Gene set: Diphenhydramine_SNU-423
Species: Homo sapiens
Database: Harmonizome dataset Tahoe Therapeutics Tahoe 100M Perturbation Atlas
Description: Diphenhydramine perturbation in SNU-423 cell line (Tahoe Therapeutics)
Set type: drug perturbation
Association: gene-drug perturbation associations by differential expression of gene following drug perturbation
Measurement: gene expression by RNA-seq

Increased expression (100):
MYH9, FTH1, HSP90AB1, NAMPT, IGFN1, NPM1, EEF2, ELL2, OGA, ARRDC3, RPS2, TRIO, USP9X, ITGB1, ATP13A3, HNRNPA1, SPTBN1, ANLN, EEF1A1, RB1CC1, EIF4B, TOP2A, ADM, PCBP2, NAV2,
MSN, SPAG9, MXI1, FHIP1A, TENT5A, FLNA, CEP250, KDM3A, AFDN, VEGFA, SFTPA2, CADM1, SERINC1, WDFY1, PDE10A, HELZ, YTHDC1, DDX3X, YBX1, NUP153, KIF4A, AMPD3, BCLAF1, ZNF292, SET,
TMSB4X, LCORL, GOLGA4, UBA6, RPS18, TPM3, ZFC3H1, CKAP5, USP37, TEX10, ANKRD36, BHLHE40, SLC25A26, AHDC1, RPL3, CHD1, FN1, OGT, MKI67, CEP95, TNIP1, DIAPH3, APP, KDM6A, NUP58,
DNAJC5, KIF18A, NT5C2, ECD, KPNA2, AGTPBP1, COL4A1, ANKRD36C, TSC22D2, RPS3A, YWHAQ, PJA2, BRWD3, SPAG5, EIF4H, POM121, TPR, KIF11, ANKRD36B, CYLD, PPP1R15A, DAB2, SUPT6H, RACGAP1, HSPA8

Decreased expression (100):
GAPDH, VIM, HLA-B, FTL, TMSB10, IER3, MARCKS, MT2A, HSPA5, RPS6, TPT1, IQCJ-SCHIP1, NDRG1, GLIS3, RPS23, HMGA2, EXT1, FRMD4A, VCL, ENO1, ACTG1, RPLP1, RPL35A, HLA-A, LDHA,
CD44, RPS19, RPL23, RPLP2, B2M, IFITM3, BICC1, AGAP1, CTSD, RPL19, ZMYND8, RPS24, ASPH, LOC112694756, ZBTB20, ZSWIM6, IMMP2L, DIAPH2, RPS13, EIF1, EGR1, RPS8, SLC38A2, RPL36A, P4HB,
ATXN1, IFIT3, RPS21, PNRC1, IFIT2, TANC2, HSP90B1, RPL7A, GPC6, SQSTM1, RPL32, BPTF, PHLDA1, TGFBI, IFI6, PKM, ASTN2, ITGA2, RPL12, RPL31, DCBLD2, RPS25, HSP90AA1, S100A9, IFI16,
RPL36, PARP14, SLC38A1, IGFBP3, NAV1, VDAC1, TNS3, LRRFIP1, RNF213, MAGI2, RPS10, HDAC9, TAPBP, SOD2, CDH13, RPL34, GNAS, RPL28, RPLP0, UBC, PABPC1, GBE1, RPL9, SCD, SERPINE1
